# MYC OE MOUSE GSE55272 CREEDSID GENE 1824 DOWN

Organism: Mus musculus (genes given as human orthologs)
Source: ChEA3 benchmark signatures
Content: genes that go down after a single transcription factor is knocked out, knocked down or overexpressed (GEO study)

Genes (323):
SNORA3A LRRC8D ACSM3 CP SYCP3 ARHGEF12 NRROS BCHE FCGR2B ADAMTS12 CD302 VNN3P PPP2R1B SVEP1 TSHR SLC25A10 SMOC1 TYW2 SNORD73B CLEC12A FOXRED2 DOCK2 RARRES2 SLC2A13 ENPP2
PODN TSPAN12 AACS PYHIN1 EPHX2 C2 APCDD1 CTSS SCTR ORM1 KRT79 EFNA5 TMEM120A C1QC SNORA73B LRP3 MRC1 ALDH1L1 TWIST1 SH2B2 GPNMB DRAM1 CIDEA LILRB1 CDO1
APOE MMD FFAR4 SPRR1A LIPE ABCD2 NNAT SNTB1 PRR5L ANGPTL4 HEPH TMEM106A PTGES RCBTB2 CSF2RBP1 SLC36A2 CCR5 COX6A1 HACD2 SLC24A3 PRKAR2B ACKR5 RNF24 DGAT1 CCDC80
SPATA22 IL36R SNORD38A UCK1 C1QB C4B RETN SLC22A3 SFXN1 NR4A2 PLIN1 TBX1 AIFM2 CISH MYC PDE3B LRG1 ALDH9A1 HMGN3 ADGRE1 MS4A4A PSAT1 KCNJ15 GYS2 ADTRP
TNFAIP8 SGPL1 ENPEP CXCL13 ADIPOQ HSD17B12 GDA ATP6V0D2 CLEC10A TLR8 CCL5 CHST1 CYB5A CFB THRSP LTC4S GSTA3 SNORA69 SNORD35B PNPLA3 FASN TKT TENT5A CCR2 PCK1
STRIP2 ADAMTS9 FAM13A ACP5 CXCL9 SNORA31 CSF2RB ST6GALNAC5 CENPL MMP3 PHKA2 CLEC7A LCP1 ADCK1 WDR93 FYB1 LY86 GPAT3 PLD4 HPSE ITGAM RAB34 MIR223 ACVR1C NTRK2
FCER1G TRARG1 POR MS4A7 PRKD1 SIK2 FGF10 FABP4 CDKN2C IGFALS FCER1A STEAP4 ADRB3 CLMN GM2A RGS7 SNORA44 RBP7 IRF4 TRHDE CDSN SPG21 ALCAM DOCK11 NEGR1
HCAR1 ADIG MAFB RNF125 PGD SPRR4 MIR505 LGALS3BP ADCY5 B3GALNT1 NNMT INSIG1 PYGL POLA1 NRG4 C4A H2AC15 SLC25A1 CFD GNAI1 TYROBP SNORD104 FLACC1 FOLR2 SYNE2
SESTD1 CHDH FCGR3A TLCD1 ACO1 LAPTM5 SNCG BSCL2 LGALS12 GLB1L2 RBP4 MFNG DKK3 HCAR2 ACKR1 AOAH FFAR2 AWAT1 C3 ADAM12 RBM47 MC2R BTNL9 RDH5 MOGAT1
IGKJ1 PRLR IDH1 TLR7 IL5 C5AR1 UCP1 AGPAT2 DHX58 ALDH3B2 NUDT11 RALGAPA2 MMP19 PYGB GJB3 SPI1 GSTZ1 SNORA16A SLC44A3 APOBEC1 IGF1 MPEG1 CCL8 CHST11 SIGLEC1
SACK1B PROCA1 PPARG KCNIP4 VSIG4 CD68 OPN3 RASD1 ACACA UNC93B1 KLHDC7A C1QA CIMAP1C SLC16A7 SOCS1 CYBB KLB ELOVL4 CFP SCARNA13 ASPNAT AOC3 POSTN SNORA70 SLC1A5
YWHAB TMEM45B MAL2 IFNA13 CYP2E1 TMEFF1 APOC1 CIDEC FAH RGS2 SERPINB7 KRT17 CXCR2 KLHL2 SLC1A3 ELOVL3 B3GALT2 PPM1M POF1B SNAP25 SFRP2 BTG1 UGT1A10 SUCNR1 MNDA
MGST1 PRKRA SNORA73A IGHG3 SNORA74A TBX5 AK2 AGMO CEBPA HOXC8 ACSM5 ACSS3 ACLY MRAP MPP1 APMAP ASNS PANK3 TSPO HP ADRB2 PTK2B TENM4
